Organism: Homo sapiens
Source: Harmonizome dataset CMAP Signatures of Differentially Expressed Genes for Small Molecules
Set type: small molecule perturbation
Association: gene-small molecule associations by differential expression of gene following small molecule perturbation
Measurement: gene expression by microarray

Increased expression (100):
- SGK2 (serum/glucocorticoid regulated kinase 2)
- PDE6B (phosphodiesterase 6B)
- GASK1B (golgi associated kinase 1B)
- AAK1 (AP2 associated kinase 1)
- LRRC37A3 (leucine rich repeat containing 37 member A3)
- SIGLEC8 (sialic acid binding Ig like lectin 8)
- ZNF778 (zinc finger protein 778)
- SH3TC1 (SH3 domain and tetratricopeptide repeats 1)
- NR2E3 (nuclear receptor subfamily 2 group E member 3)
- APOB (apolipoprotein B)
- LYPD3 (LY6/PLAUR domain containing 3)
- ADAM3A (ADAM metallopeptidase domain 3A (pseudogene))
- HLF (HLF transcription factor, PAR bZIP family member)
- PRO2964
- ST8SIA4 (ST8 alpha-N-acetyl-neuraminide alpha-2,8-sialyltransferase 4)
- GK3 (glycerol kinase 3)
- RNF5 (ring finger protein 5)
- IGF1 (insulin like growth factor 1)
- PKP1 (plakophilin 1)
- ARHGAP26 (Rho GTPase activating protein 26)
- ZBTB22 (zinc finger and BTB domain containing 22)
- PDE4D (phosphodiesterase 4D)
- SLC48A1 (solute carrier family 48 member 1)
- EXO5 (exonuclease 5)
- SIPA1L3 (signal induced proliferation associated 1 like 3)
- PI4K2A (phosphatidylinositol 4-kinase type 2 alpha)
- GNG4 (G protein subunit gamma 4)
- KCNJ5 (potassium inwardly rectifying channel subfamily J member 5)
- SUGP1 (SURP and G-patch domain containing 1)
- SLC35C1 (solute carrier family 35 member C1)
- SLC25A30 (solute carrier family 25 member 30)
- HMOX1 (heme oxygenase 1)
- PARVA (parvin alpha)
- MBNL1 (muscleblind like splicing regulator 1)
- FYB1 (FYN binding protein 1)
- OBSCN (obscurin, cytoskeletal calmodulin and titin-interacting RhoGEF)
- OPA3 (outer mitochondrial membrane lipid metabolism regulator OPA3)
- RPL23AP32 (ribosomal protein L23a pseudogene 32)
- REC8 (REC8 meiotic cohesin complex component)
- PARP8 (poly(ADP-ribose) polymerase family member 8)
- THPO (thrombopoietin)
- SLC44A1 (solute carrier family 44 member 1)
- ZFP36L2 (ZFP36 like 2 zinc finger CCCH-type)
- SMO (smoothened, frizzled class receptor)
- VPS41 (VPS41 subunit of HOPS complex)
- WT1 (WT1 transcription factor)
- RASGRP2 (RAS guanyl releasing protein 2)
- RSPH14 (radial spoke head 14 homolog)
- UGT8 (UDP glycosyltransferase 8)
- ADAP1 (ArfGAP with dual PH domains 1)
- COL5A1 (collagen type V alpha 1 chain)
- RPS4Y1 (ribosomal protein S4 Y-linked 1)
- CRLF1 (cytokine receptor like factor 1)
- SERPINA1 (serpin family A member 1)
- ARTN (artemin)
- PBX2 (PBX homeobox 2)
- HEG1 (heart development protein with EGF like domains 1)
- MYO7A (myosin VIIA)
- SELL (selectin L)
- ADRA2B (adrenoceptor alpha 2B)
- PLPPR4 (phospholipid phosphatase related 4)
- RIC3 (RIC3 acetylcholine receptor chaperone)
- EFNA3 (ephrin A3)
- MLXIP (MLX interacting protein)
- APOH (apolipoprotein H)
- KLHL22 (kelch like family member 22)
- VAC14 (VAC14 component of PIKFYVE complex)
- CCR7 (C-C motif chemokine receptor 7)
- PDE4DIP (phosphodiesterase 4D interacting protein)
- PCDH1 (protocadherin 1)
- SUSD5 (sushi domain containing 5)
- PRR5 (proline rich 5)
- RAB40C (RAB40C, member RAS oncogene family)
- NEK11 (NIMA related kinase 11)
- HSF1 (heat shock transcription factor 1)
- PAPOLB (poly(A) polymerase beta)
- H2BC15 (H2B clustered histone 15)
- SNRNP200 (small nuclear ribonucleoprotein U5 subunit 200)
- MRAS (muscle RAS oncogene homolog)
- INF2 (inverted formin 2)
- GPM6B (glycoprotein M6B)
- HEMK1 (HemK methyltransferase 1, mitochondrial release factors N(5)-glutamine)
- SPON1 (spondin 1)
- POM121 (POM121 transmembrane nucleoporin)
- MIA2 (MIA SH3 domain ER export factor 2)
- PDE11A (phosphodiesterase 11A)
- CLDN8 (claudin 8)
- CYP3A5 (cytochrome P450 family 3 subfamily A member 5)
- HDAC11 (histone deacetylase 11)
- ERC2-IT1 (ERC2 intronic transcript 1)
- PCSK7 (proprotein convertase subtilisin/kexin type 7)
- INPP4A (inositol polyphosphate-4-phosphatase type I A)
- HLA-DMA (major histocompatibility complex, class II, DM alpha)
- C1orf116 (chromosome 1 open reading frame 116)
- SERPINI2 (serpin family I member 2)
- PENK (proenkephalin)
- ARHGEF16 (Rho guanine nucleotide exchange factor 16)
- RBFOX1 (RNA binding fox-1 homolog 1)
- PPEF1 (protein phosphatase with EF-hand domain 1)
- NF2 (NF2, moesin-ezrin-radixin like (MERLIN) tumor suppressor)

Decreased expression (99):
ALS2CL, AMH, AMT, ATP1A3, BCOR, BDNF, BEX4, BTBD8, CARD8, CASP5, CCNO, CD72, CDH10, CHI3L2, CHRDL1, CLDN1, CLEC10A, CNN1, CSRP3, DENND2D, DGCR5, DNM3, EHF, EXD3, FBRS,
FILIP1L, GMPR, GPATCH2L, H2AC11, H4C5, HOXA7, HOXB9, HPR, IFI6, IRF2BP1, KCNJ2, KLF13, KRT20, KRTAP1-3, LIG4, MAP3K7CL, MOCS3, MRNIP, MTG1, MTRF1, MTSS2, MUC3B, MYO1F, NCS1, NDUFAF5,
NEUROD1, NNAT, NR1H4, NUDT13, PAFAH1B2, PAK3, PDE8B, PER3, PID1, PLAG1, PPP4R3B, PRB3, PRR7, PTPRE, PTTG2, REPS2, RGCC, RIBC2, RNF126P1, RNF2, SAYSD1, SCUBE3, SECISBP2, SLC22A1, SLC35F6,
SLC9A3, SLITRK5, SLN, SOX30, SPATA2L, STAB2, STAG3L4, STEAP4, SYNE3, TAF15, TIGD6, TMEM132A, TMEM209, TRMT9B, TRPC5, TSNAXIP1, VEGFB, ZNF177, ZNF208, ZNF276, ZNF571, ZNF711, ZNF770, ZXDC

Gene set: dioxybenzone-4638
